Set: CPC006 HT29 24H-salermide-120.0
Species: Homo sapiens
Database: Enrichr library LINCS L1000 Chem Pert
Set type: genes differentially expressed after treatment with a drug or compound
Resource: https://clue.io/

Up-regulated or higher (217):
AASS, ABCA1, ABI2, ABR, ACD, ACOX1, ACTG1, ADCY2, ADD3, ADH5, AGA, AGO2, AIRIM, AKIRIN2-AS1, AKR1A1, AKR1C2, AKT3, ALDH1L1, ALMS1, AMDHD2, ANAPC5, ANKRD12, ANP32A, AP2B1, AP2S1,
APEH, APMAP, APOE, APOOL, ARHGAP28, ARHGEF3, ARID5B, ARIH1, ARMC6, ASB6, ASF1B, ASRGL1, ATXN10, ATXN2L, AVIL, B3GALT1, B4GALNT1, BAHCC1, BCKDK, BCL10, BCL2L13, BCLAF1, BICD2, BMP7, BNC2,
BTN3A3, C11ORF48, C19orf73, C2CD5, C5, CA14, CACNA1D, CACYBP, CAD, CAPG, CAPN10, CAPN7, CAPZA2, CARD8, CAV2, CBLL1, CCDC106, CCDC144A, CCKAR, CCL25, CCNI, CCR9, CD58, CD81, CDC14A,
CDC14B, CDH3, CDHR1, CDK13, CEBPD, CEP76, CFH, CGGBP1, CHI3L1, CHRNA9, CLDN7, CLDND1, CLEC10A, CLEC11A, CLN3, CNOT1, CNPPD1, COL8A2, CPD, CRBN, CREB1, CTRB2, DCAF10, DDX18, DDX31,
DGCR6L, DGCR8, DICER1, DNASE1L2, DNMT3L, DPM2, DPT, DUSP22, DXO, DYRK2, EDEM3, EI24, EIF3B, ENDOU, ENPP1, ENTPD4, EP300, EPRS1, ERAP1, ERBB4, ERGIC3, ERLIN1, ESR1, FAM53C, FGFR2,
FHL5, FMO3, FOSL1, FZD3, GABRB3, GALNT3, GALR2, GART, GAS7, GGT1, GGTLC1, GNG5, GOLGA3, GOLGA8A, GP9, GPR22, GTF2H2B, GTPBP8, GUCY1B1, HDGFL3, HEATR1, HECW1, HEMK1, HEXB, HLF,
HNF4G, HRAS, HSD17B11, IDS, IL17RC, IL22RA1, INTS3, INVS, IRS4, ITGB1BP1, JPT2, JUN, KCND3, KDM5D, KRT5, LAP3, LMX1B, LOC389906, MAGEB3, MAIP1, MMP16, MNAT1, NOP14-AS1, NRXN2, NUDT7,
OGT, OR7A5, OSBPL2, PAX4, PGGT1B, PHKB, PKP3, PLCE1, PLS1, PMM2, POLD4, POP4, PPARG, PRKAG2, PTK2B, PTPRF, QPCTL, RAC2, RAP1GAP, RNF34, SH3BP5, SLC27A3, SMC1A, SND1-IT1, SPACA9,
STAC, STIMATE, STK10, SYK, SYNGR3, TADA3, TAX1BP1, TBC1D1, THOP1, TIMP3, TMEM50A, UBE2C, UNC93B1, VPS35L, ZNF813, ZNF814, ZNF816

Down-regulated or lower (155):
FAM111A, ALPL, ADAM5, BACH1, AKAP6, CNPY2, BBLN, CIAO3, CCT5, CALU, AMOT, ACTR5, GNAI3, ATP6V1D, DOT1L, PLEKHH3, GUK1, TGFBR2, ATP5MJ, AP3S2, RPN1, HMGCS1, ADCY2, APOBEC3C, ERG28,
EED, MBNL1, CDK10, ADAMTS2, HFE, SPAG7, POLG2, CCL8, NR1H2, ATP6V0A1, KYAT3, LAGE3, CAPNS1, CMAHP, AMH, CD320, ADAMTS7, CCNH, GFI1B, CLIC3, IKBKB, GRN, OXCT1, CCDC33, SUGCT,
DPF2, DGCR5, MEF2C, CIAPIN1, ZC2HC1C, ARHGAP35, CD164, ACYP2, LRRC41, ATP5PB, NUP133, CHST3, PRKACA, ADAM3A, LBR, NOS3, SACK1E, ALDH6A1, TRMO, CDH2, COPB2, SHC1, GPX1, CR2, GNB3,
CMA1, CDC14A, DOCK9, BDH1, COL4A6, CEP170, CRKL, STAT5B, AGGF1, ITCH, GTPBP4, RAB27A, ACRV1, DDB2, LHX1, CCL22, AURKA, CYB5R4, BZW1, KIF14, CRYAB, CAPN1, H2AC8, APAF1, LHFPL6,
PTPRC, ZDHHC6, GUCY1A2, CDC25A, SINHCAF, PLCB3, P2RY2, ATXN1, ADD3, ABHD5, EPHA3, TEX41, CYP1A1, ATP8B2, CLEC5A, IL1R1, BTD, BBS7, BCAR3, LOC1720, ADCY1, DAXX, GINS3, BBIP1, IKBKE,
EGFR, CST7, ALAD, DCAKD, BHMT2, RECK, GARS1, ELOVL5, NRAS, ALDOA, ARMCX5, COL5A1, APOA1, ASB8, TIMM17B, KIFBP, DEGS1, CLDN18, CENPN, ADRB2, ZKSCAN4, FPGT, CAPRIN1, CAPN3, GAP43,
CCNK, BMP1, ARL1, FLJ11292, CLEC1B
